# saquinavir-3549

Organism: Homo sapiens
Source: Harmonizome dataset CMAP Signatures of Differentially Expressed Genes for Small Molecules
Set type: small molecule perturbation
Association: gene-small molecule associations by differential expression of gene following small molecule perturbation
Measurement: gene expression by microarray

Increased expression (98):
RCHY1, TOP3B, IHH, PRAME, FUT6, DHRS12, TMEM204, HLA-DRA, FN1, OPRK1, KDM4B, ZBTB18, IRF2BP1, LRRK1, DCBLD2, PKD1, SOAT2, PTGDR2, BDKRB1, PLCB2, CTIF, SPTLC2, DGKI, ADAM22, CRYBG2,
ACP3, KLHL22, IPCEF1, TTLL5, FRAS1, OBSL1, SIX6, WDR33, DENND5B, FBXO4, CACNA1I, CES3, CDC14A, CAPN15, VAMP2, MAPK11, DSC3, STAB2, GPER1, SERPINB3, LEFTY2, ACSM1, HGF, ACTN2, PPP5C,
NOL10, CLDN17, PSD3, FOXO4, TUBA3C, TM4SF4, CSNK1G1, PALM, ATN1, CPLANE2, UBA6, SUGP1, LCMT2, NF1, RND1, RMND5A, LILRA1, ESPN, EN2, FRMD4A, FBXW4P1, SNED1, GPM6A, BMP4, ARID5A,
SLC2A11, ZIM2, PRKG2, HRG, PADI3, MTMR7, NECAB2, MGAT3, AFDN, GPM6B, TBL1Y, FRMD1, QKI, ASGR2, CD22, HOMER3, DEFA4, NR4A1, ZFP36L1, TPSAB1, DEPDC5, SLC24A1, CDC42BPA

Decreased expression (99):
- ZNF768 (zinc finger protein 768)
- STON1 (stonin 1)
- KLK5 (kallikrein related peptidase 5)
- ZNF652 (zinc finger protein 652)
- MPDU1 (mannose-P-dolichol utilization defect 1)
- DMC1 (DNA meiotic recombinase 1)
- SLC12A9 (solute carrier family 12 member 9)
- TRPV1 (transient receptor potential cation channel subfamily V member 1)
- OPA3 (outer mitochondrial membrane lipid metabolism regulator OPA3)
- SHARPIN (SHANK associated RH domain interactor)
- ZHX3 (zinc fingers and homeoboxes 3)
- SPINK4 (serine peptidase inhibitor Kazal type 4)
- FKBP5 (FKBP prolyl isomerase 5)
- PCSK7 (proprotein convertase subtilisin/kexin type 7)
- MAP3K8 (mitogen-activated protein kinase kinase kinase 8)
- ZNF586 (zinc finger protein 586)
- ERN2 (endoplasmic reticulum to nucleus signaling 2)
- ALPK1 (alpha kinase 1)
- PLEKHA6 (pleckstrin homology domain containing A6)
- AHDC1 (AT-hook DNA binding motif containing 1)
- ACTL8 (actin like 8)
- LRRC37A2 (leucine rich repeat containing 37 member A2)
- ITGA5 (integrin subunit alpha 5)
- SARS2 (seryl-tRNA synthetase 2, mitochondrial)
- DRC8 (dynein regulatory complex subunit 8)
- DSCAM (DS cell adhesion molecule)
- ATP8B1 (ATPase phospholipid transporting 8B1)
- S100A4 (S100 calcium binding protein A4)
- BPGM (bisphosphoglycerate mutase)
- DNMT3A (DNA methyltransferase 3 alpha)
- STAG3 (STAG3 cohesin complex component)
- SUN2 (Sad1 and UNC84 domain containing 2)
- CALCOCO1 (calcium binding and coiled-coil domain 1)
- NPL (N-acetylneuraminate pyruvate lyase)
- DNAL4 (dynein axonemal light chain 4)
- TRIM13 (tripartite motif containing 13)
- SLC12A5 (solute carrier family 12 member 5)
- PANX1 (pannexin 1)
- ST3GAL5 (ST3 beta-galactoside alpha-2,3-sialyltransferase 5)
- ZSCAN26 (zinc finger and SCAN domain containing 26)
- LIN7A (lin-7 cell polarity scaffold A)
- KLHL26 (kelch like family member 26)
- MAGI1 (membrane associated guanylate kinase, WW and PDZ domain containing 1)
- CCNK (cyclin K)
- CXADR (CXADR cell adhesion molecule)
- FURIN (furin, paired basic amino acid cleaving enzyme)
- ATG16L1 (autophagy related 16 like 1)
- EXD3 (exonuclease 3'-5' domain containing 3)
- TARP (TCR gamma alternate reading frame protein)
- ZNF324 (zinc finger protein 324)
- ZC3H3 (zinc finger CCCH-type containing 3)
- CDK9 (cyclin dependent kinase 9)
- CIDEC (cell death inducing DFFA like effector c)
- METTL25B (methyltransferase like 25B)
- MGAT4A (alpha-1,3-mannosyl-glycoprotein 4-beta-N-acetylglucosaminyltransferase A)
- NBEAL2 (neurobeachin like 2)
- P2RX5 (purinergic receptor P2X 5)
- CDKL3 (cyclin dependent kinase like 3)
- MON1B (MON1 vesicular trafficking associated B)
- MEIS2 (Meis homeobox 2)
- RNF31 (ring finger protein 31)
- PIM1 (Pim-1 proto-oncogene, serine/threonine kinase)
- SIX1 (SIX homeobox 1)
- SLC20A2 (solute carrier family 20 member 2)
- OLFML2A (olfactomedin like 2A)
- LAMB2 (laminin subunit beta 2)
- TM6SF1 (transmembrane 6 superfamily member 1)
- GUSBP3 (GUSB pseudogene 3)
- SNX16 (sorting nexin 16)
- CCNL2 (cyclin L2)
- MED18 (mediator complex subunit 18)
- CCT6B (chaperonin containing TCP1 subunit 6B)
- BAHCC1 (BAH domain and coiled-coil containing 1)
- ARHGEF16 (Rho guanine nucleotide exchange factor 16)
- TRAF2 (TNF receptor associated factor 2)
- PJA1 (praja ring finger ubiquitin ligase 1)
- ALG12 (ALG12 alpha-1,6-mannosyltransferase)
- MAP3K3 (mitogen-activated protein kinase kinase kinase 3)
- EHHADH (enoyl-CoA hydratase and 3-hydroxyacyl CoA dehydrogenase)
- TMEM209 (transmembrane protein 209)
- SNHG20 (small nucleolar RNA host gene 20)
- ANXA2P3 (annexin A2 pseudogene 3)
- DGCR11 (DiGeorge syndrome critical region gene 11)
- PLA2G4C (phospholipase A2 group IVC)
- QTRT1 (queuine tRNA-ribosyltransferase catalytic subunit 1)
- TMEM184B (transmembrane protein 184B)
- ZNF701 (zinc finger protein 701)
- TMEM53 (transmembrane protein 53)
- BTD (biotinidase)
- CABYR (calcium binding tyrosine phosphorylation regulated)
- RAPGEFL1 (Rap guanine nucleotide exchange factor like 1)
- KYAT1 (kynurenine aminotransferase 1)
- PIM2 (Pim-2 proto-oncogene, serine/threonine kinase)
- SLC12A8 (solute carrier family 12 member 8)
- CDK3 (cyclin dependent kinase 3)
- CFAP44 (cilia and flagella associated protein 44)
- SMPD2 (sphingomyelin phosphodiesterase 2)
- BCL11B (BCL11 transcription factor B)
- IFT81 (intraflagellar transport 81)
